Hycanthone
Homo sapiens, Enrichr library LINCS L1000 Chem Pert Consensus Sigs

Set type: genes differentially expressed after treatment with a drug or compound
Resource: https://maayanlab.cloud/sigcom-lincs/#/Download

Up-regulated or higher (244):
PRDX3, EPHA2, TOB1, S100A9, LGALS3, PCNA, SPRR2B, RGS5, SMC1A, RAC2, ALDH1A3, PIEZO2, SPINK2, ASAP1, PLS3, KRT6B, INA, APLP2, FBLN1, PPP3CA, ATP6V1D, JAM2, IVNS1ABP, RNASE2, ADGRE1,
PHLDA1, CYB5R1, MN1, IER3, TAP1, FXYD3, CCL2, SC5D, GATA2, ARHGAP32, DEGS1, MRPL33, RNF6, LDB3, HACD1, FOSL1, SRSF5, SFN, PSMD2, GSTA1, ITGB2, PHLDA2, TRIB1, AASDHPPT, SPRR1A,
SESN1, AMIGO2, CCND3, PERP, KRT13, ADM, PKM, TAGLN, ME2, CHRNA3, HPGD, CROT, SCG2, NPY, F13A1, SELENOP, YME1L1, SNAI2, CHN2, SRPX, CRISPLD2, PGAM1, AREG, UBQLN2, FDX1,
HLA-A, TPPP3, GEM, GULP1, S100A2, UBA1, TNNI2, CYP26B1, CLTB, KRT6A, DKK1, KRT19, SUN1, KCNK3, VEGFC, ZNF331, RRAGD, RNF11, CAMK2N1, CST4, TUFT1, DDX21, FSD1, TBC1D4, NCF2,
WLS, PPIF, TBX2, SACS, SDCBP, ZBTB18, SPRR1B, KRT5, AKR1B10, FGFR3, CEACAM6, LYST, DUSP5, DSP, S100A8, IRF6, ZCCHC24, TMEM158, IDH3A, ARCN1, RAB7A, SEC23A, COL6A2, G0S2, SERPINE1,
SLC35F2, HMGCS1, ADIRF, UBE2A, PRSS3, FXYD6, MOXD1, ACAT2, THBS2, MOSPD1, ADIPOR1, GNAS, ADAMTS1, LDOC1, DACH1, HBB, SMPDL3A, ADO, PDLIM2, PRKAR1A, HERC5, HLX, AQP3, PYGM, IL1RN,
GPR37, MORC4, RHOD, SNAP25, ATMIN, ZDHHC11, KLF10, SV2A, CDH1, TBX3, PKP1, PTPRM, COL6A1, GOLPH3, SLN, STMN2, CNPY3, LXN, CES1, LCP1, TP63, ZNF185, ECM1, ARHGAP29, SERPINB5,
HOPX, GALNT3, ARMCX1, NSG1, ZNF281, ANGPT1, MEIS1, ACTA2, DES, RAB25, ABCG2, LOXL2, CDKN1A, PLEK2, SELL, MICU2, AKT3, TGFA, F2RL1, REXO2, HNRNPH2, TUBB4A, FEZ1, ATP2B2, MAP7,
NDFIP1, RAB11A, NPTN, BASP1, GPR87, DBI, CTSB, ST3GAL5, L1CAM, RAD23B, DCT, CKM, PAQR6, CDK5R1, SCD5, RASSF2, TMBIM1, HBD, CALML3, TSPAN8, CAMK2B, SIK1, FGF9, CCN1, NINL,
IARS2, UBB, TPM2, S100A7, CTPS1, VCL, NTS, CPVL, PPP1R3C, JAG1, JPT1, SCPEP1, RALB, SERPINB2, ASPN, UTP18, LIMA1, TPM1, ELK3

Down-regulated or lower (245):
TMT1A, RFC5, OSMR, CERS6, IRX5, MFSD12, APBB2, CIT, SLC1A4, GZMA, ITGA4, BORA, TPBG, PHGDH, SKA1, JCHAIN, PID1, BARD1, GAL, RGCC, ATF4, TOX3, CNOT2, LEFTY1, SPAG5,
CDC20, KIF20A, AZGP1, XBP1, CBLB, RMND1, ISLR, NUDT6, GEMIN2, GIN1, CYBA, SCGB2A1, PRIM1, ORC5, CP, PRSS16, RBPMS, IL7R, FPGT, DNAJC12, BTG1, ANP32B, KIF18A, HSPA13, GINS2,
IL17RB, CXCL13, GNG11, GTF2I, CD19, UBE2C, GNAQ, CYTIP, NEBL, SLC38A1, GATAD1, UGT8, TRIP6, TMPRSS3, YEATS4, MZB1, STIL, PTGS2, MMP10, PTPRN2, BHLHE41, WNT5A, MKI67, SLC39A8, PLEKHA5,
NNMT, NDUFB7, DUS4L, STC2, TMEM267, TMEM160, FUT1, DFFB, SPC25, CX3CL1, TSPAN12, DYNC2LI1, ALOX5, ITGAE, TFF3, CBS, ZNF277, DOCK4, CTH, ZNF184, SELE, TPX2, PSAT1, SPAG16, POT1,
TFCP2, SLAMF7, GABPB1, SAMSN1, ARHGAP11A, NCK1, RAD51AP1, PARPBP, WIPI1, SAP30, CACNA1D, GABRP, CDT1, ANG, ABL1, SCGB1D2, SERPINA1, WARS2, TRIB3, SCNN1A, NT5DC2, PCK2, CDC42EP4, IL15, UBE2S,
AURKA, ASNS, OIP5, CDKN2C, ZNF232, KLHDC10, ALDH1A1, POU2AF1, CLDN3, KLHL7, CCL4, OLFM1, EIF5, MT1E, NFATC3, PRIM2, PECR, TNFRSF11B, SEL1L, ST6GAL1, CADPS2, CCNB2, MT1F, TANK, DNAJC24,
GALNT6, TMEM176B, IFRD2, CCNA2, DEPDC1, LSM8, MREG, TRAPPC3, NDC80, RTN1, CDCA3, SLC7A11, A2M, PLK1, GTPBP8, TMEM268, KDM5D, GIMAP4, SEMA3A, PON2, LAMA4, CD27, TRPS1, CRELD2, UNC13B,
PROM1, CDC25C, NUBPL, PRSS21, WFDC2, TACC3, BET1, TTK, MAN1A1, TFPI, PEMT, XYLT1, SCGB2A2, NPY1R, DHRS3, B9D1, POP5, KIF23, CDC45, CCNF, PARP2, PIM2, BIRC5, NFIB, CEBPG,
TNFRSF17, CXCL9, DIPK1A, DNASE2, TNFAIP8, NANS, MOCOS, CXCL1, CEP70, POLG2, PAPSS2, ZNF227, NDC1, STARD7, ITGB3BP, BUB1, DTWD1, CDK14, ZBED8, ARHGEF2, SYBU, PBK, CDKN1B, PLAAT4, GPX4,
PUF60, FGF13, TXNDC9, DDIT4, EIF4EBP1, ASS1, SLC44A4, IKZF1, PER2, LPAR6, STK17A, CLEC2B, AGPS, ESR1, DBF4, LMAN1, ZBTB10, KIF14, MTHFD2, HMG20B
